Set: PCSK4
Species: Homo sapiens
Database: Harmonizome dataset CM4AI KOLF21J CRISPRi Gene Perturbation Atlas
Description: proprotein convertase subtilisin/kexin type 4. This gene encodes a member of the subtilisin-like proprotein convertase family, which includes proteases that process protein and peptide precursors trafficking through regulated or constitutive branches of the secretory pathway. The encoded protein undergoes an initial autocatalytic processing event in the ER to generate a heterodimer which exits the ER and sorts to subcellular compartments where a second autocatalytic even takes place and the catalytic activity is acquired. This gene encodes one of the seven basic amino acid-specific members which cleave their substrates at single or paired basic residues. The protease is expressed only in the testis, placenta, and ovary. It plays a critical role in fertilization, fetoplacental growth, and embryonic development and processes multiple prohormones including pro-pituitary adenylate cyclase-activating protein and pro-insulin-like growth factor II. [provided by RefSeq, Jan 2014] (NCBI Entrez Gene Database, 54760)
Set type: gene perturbation
Association: gene-gene perturbation associations by differential expression of gene A following perturbation of gene B
Measurement: gene expression by RNA-seq

Increased expression (268):
PKLR, OCM, NUDT18, HAS1, PLEK2, CNTFR, NPFF, TMEM215, SPRR1B, RSPH10B, CLDN5, LRG1, OSBPL7, GNA15, HORMAD2, COLEC10, MISP, CXCL13, MYL3, PXDC1, CIROZ, CPLX3, SERTM1, OTOF, SPAAR,
TAMALIN, CFAP65, ATP1B2, TUBB8, SLC30A4, OPRL1, TMEM191B, OSR2, IQCC, RRAD, PCDHGB3, CFAP53, DACH2, MAGEA2, TRIM17, BTC, NXPH4, LDHC, GPR21, CXCL1, B3GALT2, THSD1, UMODL1, PRODH2, PECAM1,
PTGS1, SHE, MYO16, CXCL2, GPR22, TAL2, GNAT3, C11orf86, REN, CLEC14A, UBE2U, GALR3, IL2RB, OR56B2, MYEOV, ZNF705D, OSTN, MS4A3, ROPN1, OR1R1, C7, CLDN22, INSRR, MYOT, PAPOLB,
LELP1, SPEGNB, DEFB109B, MUCL3, IHO1, CLEC20A, CFAP107, DEFB131B, DUSP29, YIPF7, CLDN16, C6orf118, ARHGEF38, SLC22A11, AKAP3, TMPRSS11D, HLF, SELPLG, PLEKHG4B, CHADL, FGD2, AKAP14, IZUMO3, TBX20, FPR1,
AWAT1, DMBX1, GOLGA7B, NR1I3, BBS5, PCDHB11, PTPRC, PCDHA3, ELAVL4, SPDYE6, IL22RA1, GAD1, TMEM86A, P2RX1, ZMYND12, B4GALT5, LALBA, TBPL2, HRCT1, OR9Q1, SMIM22, ZEB1, ZNF843, C9orf57, KLK7,
NOS2, RERGL, GLT6D1, CARNS1, FADS6, EPX, STMND1, TEKT1, PLEKHN1, GCOM1, ZNF132, TSNAXIP1, OR56A3, DYDC1, CLRN2, CST1, ADORA3, PCP2, KCNK4, HAVCR1, NUPR1, GP1BA, PCDHGA5, BAIAP3, SPTBN5,
TREH, A3GALT2, KCNF1, ADGRA2, NWD2, NPR3, LAMB4, CHTF8, CASQ1, REG1A, EYA4, DCST1, IRX5, PCDH20, PCSK1, EPHB3, STAP1, KRTAP5-7, ITGAM, FGF7, RNASE9, PCDHGA12, ZNF831, PFN4, MOS,
ASCL2, C10orf90, DLX3, PTPN20, CIB3, SAMD5, FOXP3, SIRPG, TSKS, LY6G6D, ST18, ITPKA, NLRP6, FOXF2, PSG9, C2CD2L, SLC38A3, SLX1A, DYNLT2B, VCPIP1, GNG3, SYTL5, MMP28, TCL1B, POFUT3,
CPS1, MAGOHB, ELF2, PSPH, HECTD4, ERI2, LAGE3, SPAG16, OLFM2, FBXL13, ZNF18, GNG10, ZNF346, KRTAP13-4, GJA5, SPMIP3, SRGAP3, ST6GALNAC5, PPP6C, ARL8A, CD81, BEST1, TP53BP2, LOXL3, SIRPA,
DAGLA, NECAP1, SMARCD1, MICB, INTS15, VCF1, PRSS16, BANP, TXNRD2, SLC36A1, ZNF180, FURIN, MYOZ3, RNF6, ZNF302, PRKRIP1, ATP13A1, ZNF384, PTPN2, CHML, PATZ1, STIL, GALNT1, FBXO24, KCNK5,
KIAA0513, METRNL, CDKL4, PCGF1, SOX12, ZNF251, RRAGB, FASTK, RETREG3, CCDC144A, RRP12, MAP4K4, RAB5IF, WDR74, ANP32B, NLK, XRCC3, KLF12

Decreased expression (151):
LHX4, MT1M, USP6, RPH3A, ZNF181, DNM3, CHD9NB, ZNF652, LXN, MICAL1, SLC5A11, LCT, GABRD, RRAGA, CXCR4, MFAP4, JSRP1, CA4, RUNX3, BAAT, ZNF396, BBS9, ACRBP, LKAAEAR1, SLC30A10,
REM2, KCNE4, PTGER2, SPINK9, PON1, AMN, A4GALT, ADGRL4, GRAMD2A, ALS2CL, OVGP1, APOB, LIF, IL4I1, CGB7, GOLGA8H, SEC61A1, RNF227, GRPR, HABP4, CIAPIN1, FBXL15, KIFC2, RFX4, GADD45B,
NDST3, MCM6, AQR, ZDHHC18, PPP2R5B, HELZ2, SMPDL3B, GRK6, HCK, TP63, ABCD1, TNFRSF25, NFKBIB, MFN2, TMEM50B, PTN, RFC2, HYI, THOC5, RP1L1, NEIL3, MYO1F, NPY, NGF, PRSS27,
CCDC71, DNAH14, GALK2, TYK2, NANS, WWC1, PLAG1, PBDC1, ZNF260, MAP3K9, ZNF90, LMAN1, CDKL1, CRHR2, SRSF3, JPH1, PDAP1, PCSK5, VASH1, MT1F, EMB, VAT1, SCTR, CRYZL2P-SEC16B, GIT2,
SSR1, FST, TK1, RABEPK, CENPO, TRIM23, HPS6, DOK3, WTAP, IGF2BP2, FAM222B, ADAMTS20, DNASE2, RAF1, KMT2D, NR4A2, FAM3B, ZNF70, FKBPL, LYSMD3, RPP38, TMOD3, NOS3, SIGMAR1, TMEM167A,
CCZ1, TTC39B, COX5A, LETM1, BAZ1B, MOB4, NOD1, PRMT5, ATP5F1A, ABHD17B, ADAM15, NBEA, RBKS, MECR, TRAPPC5, CNBD1, SETD5, CFAP418, ANKRD10, SLC5A2, SEPTIN4, PTAR1, ZNF101, CRKL, ELP3,
NXPH2
